Set: CPC003 PC3 6H-devazepide-10.0
Species: Homo sapiens
Database: Enrichr library LINCS L1000 Chem Pert
Set type: genes differentially expressed after treatment with a drug or compound
Resource: https://clue.io/

Up-regulated or higher (29):
- RAP2A (RAP2A, member of RAS oncogene family)
- RITA1 (RBPJ interacting and tubulin associated 1)
- CLN3 (CLN3 lysosomal/endosomal transmembrane protein, battenin)
- CCL17 (C-C motif chemokine ligand 17)
- CRBN (cereblon)
- SMYD3 (SET and MYND domain containing 3)
- AMZ2 (archaelysin family metallopeptidase 2)
- HSP90B1 (heat shock protein 90 beta family member 1)
- C5 (complement C5)
- ATP2B4 (ATPase plasma membrane Ca2+ transporting 4)
- CFH (complement factor H)
- AK2 (adenylate kinase 2)
- EPHA3 (EPH receptor A3)
- IGHM (immunoglobulin heavy constant mu)
- CLN5 (CLN5 lysosomal BMP synthase)
- HSPH1 (heat shock protein family H (Hsp110) member 1)
- PKLR (pyruvate kinase L/R)
- GMFB (glia maturation factor beta)
- ZBTB35 (zinc finger and BTB domain containing 35)
- DICER1 (dicer 1, ribonuclease III)
- BSPRY (B-box and SPRY domain containing)
- IFNA2 (interferon alpha 2)
- ZNF586 (zinc finger protein 586)
- MELK (maternal embryonic leucine zipper kinase)
- PHGDH (phosphoglycerate dehydrogenase)
- FOXC2 (forkhead box C2)
- ITSN1 (intersectin 1)
- PTK2B (protein tyrosine kinase 2 beta)
- OGT (O-linked N-acetylglucosamine (GlcNAc) transferase)

Down-regulated or lower (38):
- ADAMTS7 (ADAM metallopeptidase with thrombospondin type 1 motif 7)
- PIGF (phosphatidylinositol glycan anchor biosynthesis class F)
- ASS1 (argininosuccinate synthase 1)
- COMT (catechol-O-methyltransferase)
- ZNF862 (zinc finger protein 862)
- DLEC1 (DLEC1 cilia and flagella associated protein)
- B9D2 (B9 domain containing 2)
- TALDO1 (transaldolase 1)
- DAXX (death domain associated protein)
- BABAM2 (BRISC and BRCA1 A complex member 2)
- APC2 (APC regulator of Wnt signaling pathway 2)
- P2RY2 (purinergic receptor P2Y2)
- AFF1 (ALF transcription elongation factor 1)
- RBCK1 (RANBP2-type and C3HC4-type zinc finger containing 1)
- NR1H2 (nuclear receptor subfamily 1 group H member 2)
- ATF5 (activating transcription factor 5)
- DICER1 (dicer 1, ribonuclease III)
- XK (X-linked Kx blood group antigen, Kell and VPS13A binding protein)
- CD7 (CD7 molecule)
- DPYD (dihydropyrimidine dehydrogenase)
- ATP2A3 (ATPase sarcoplasmic/endoplasmic reticulum Ca2+ transporting 3)
- HUNK (hormonally up-regulated Neu-associated kinase)
- DYRK1B (dual specificity tyrosine phosphorylation regulated kinase 1B)
- C10orf95 (chromosome 10 open reading frame 95)
- KCNK15 (potassium two pore domain channel subfamily K member 15)
- HLA-DRA (major histocompatibility complex, class II, DR alpha)
- CA14 (carbonic anhydrase 14)
- BBIP1 (BBSome interacting protein 1)
- TM4SF1 (transmembrane 4 L six family member 1)
- ATP2B1 (ATPase plasma membrane Ca2+ transporting 1)
- CWC25 (CWC25 spliceosome associated protein)
- CUL4B (cullin 4B)
- P2RY14 (purinergic receptor P2Y14)
- IDH3A (isocitrate dehydrogenase (NAD(+)) 3 catalytic subunit alpha)
- ETS2 (ETS proto-oncogene 2, transcription factor)
- NRG1 (neuregulin 1)
- TANC2 (tetratricopeptide repeat, ankyrin repeat and coiled-coil containing 2)
- AGXT (alanine--glyoxylate aminotransferase)
